Organism: Homo sapiens
Source: Harmonizome dataset CMAP Signatures of Differentially Expressed Genes for Small Molecules
Set type: small molecule perturbation
Association: gene-small molecule associations by differential expression of gene following small molecule perturbation
Measurement: gene expression by microarray

Increased expression (99):
- SKIL (SKI like proto-oncogene)
- PTPN11 (protein tyrosine phosphatase non-receptor type 11)
- TMT1A (thiol methyltransferase 1A)
- LRRK1 (leucine rich repeat kinase 1)
- ATP9A (ATPase phospholipid transporting 9A)
- CEACAM6 (CEA cell adhesion molecule 6)
- OVGP1 (oviductal glycoprotein 1)
- FXYD3 (FXYD domain containing ion transport regulator 3)
- KRT15 (keratin 15)
- GOLGA2 (golgin A2)
- LIG4 (DNA ligase 4)
- PRICKLE3 (prickle planar cell polarity protein 3)
- TAP2 (transporter 2, ATP binding cassette subfamily B member)
- SCARB1 (scavenger receptor class B member 1)
- RANGAP1 (Ran GTPase activating protein 1)
- PLAGL2 (PLAG1 like zinc finger 2)
- DMTN (dematin actin binding protein)
- TNFRSF25 (TNF receptor superfamily member 25)
- KMT5A (lysine methyltransferase 5A)
- DZIP3 (DAZ interacting zinc finger protein 3)
- IDS (iduronate 2-sulfatase)
- TRMO (tRNA methyltransferase O)
- HRG (histidine rich glycoprotein)
- PACSIN3 (protein kinase C and casein kinase substrate in neurons 3)
- ZNF606 (zinc finger protein 606)
- GSTCD (glutathione S-transferase C-terminal domain containing)
- FLVCR2 (FLVCR choline and putative heme transporter 2)
- MDFI (MyoD family inhibitor)
- WSB1 (WD repeat and SOCS box containing 1)
- FLT1 (fms related receptor tyrosine kinase 1)
- JRK (Jrk helix-turn-helix protein)
- PVT1 (Pvt1 oncogene)
- SNAPC4 (small nuclear RNA activating complex polypeptide 4)
- SARM1 (sterile alpha and TIR motif containing 1)
- RWDD2A (RWD domain containing 2A)
- PTK6 (protein tyrosine kinase 6)
- ZNF589 (zinc finger protein 589)
- PAOX (polyamine oxidase)
- TBC1D17 (TBC1 domain family member 17)
- TRIM45 (tripartite motif containing 45)
- HAMP (hepcidin antimicrobial peptide)
- ZC3H7B (zinc finger CCCH-type containing 7B)
- SLCO2B1 (solute carrier organic anion transporter family member 2B1)
- MAT2A (methionine adenosyltransferase 2A)
- NRSN2 (neurensin 2)
- MRC2 (mannose receptor C-type 2)
- VWA5A (von Willebrand factor A domain containing 5A)
- AOC2 (amine oxidase copper containing 2)
- GPRIN2 (G protein regulated inducer of neurite outgrowth 2)
- ACAN (aggrecan)
- TECPR2 (tectonin beta-propeller repeat containing 2)
- NR3C1 (nuclear receptor subfamily 3 group C member 1)
- RAD54L2 (RAD54 like 2)
- KPNA5 (karyopherin subunit alpha 5)
- MYBPC3 (myosin binding protein C3)
- PRIM2 (DNA primase subunit 2)
- MIER2 (MIER family member 2)
- DNAH7 (dynein axonemal heavy chain 7)
- NME5 (NME/NM23 family member 5)
- EML2 (EMAP like 2)
- PDE4DIP (phosphodiesterase 4D interacting protein)
- IFI6 (interferon alpha inducible protein 6)
- ALAD (aminolevulinate dehydratase)
- NKX3-2 (NK3 homeobox 2)
- TMEM53 (transmembrane protein 53)
- MBTPS2 (membrane bound transcription factor peptidase, site 2)
- FCMR (Fc mu receptor)
- BCL2L11 (BCL2 like 11)
- ZNF467 (zinc finger protein 467)
- MXD3 (MAX dimerization protein 3)
- HCFC1 (host cell factor C1)
- TBXA2R (thromboxane A2 receptor)
- BAZ2A (bromodomain adjacent to zinc finger domain 2A)
- CCDC88A (coiled-coil and HOOK domain protein 88A)
- TUBGCP2 (tubulin gamma complex component 2)
- NRXN3 (neurexin 3)
- STEAP4 (STEAP4 metalloreductase)
- NFATC4 (nuclear factor of activated T cells 4)
- LMTK1 (lemur tail kinase 1)
- MEF2D (myocyte enhancer factor 2D)
- PPARD (peroxisome proliferator activated receptor delta)
- PCOTH (prostate and testis expressed opposite C1QTNF9B and MIPEP)
- GPR17 (G protein-coupled receptor 17)
- RAB31 (RAB31, member RAS oncogene family)
- WWOX (WW domain containing oxidoreductase)
- TGFB1 (transforming growth factor beta 1)
- ATP6V1G2 (ATPase H+ transporting V1 subunit G2)
- SPRR1A (small proline rich protein 1A)
- RPH3AL (rabphilin 3A like (without C2 domains))
- PALM (paralemmin)
- ERMAP (erythroblast membrane associated protein (Scianna blood group))
- PPP1R7 (protein phosphatase 1 regulatory subunit 7)
- NT5M (5',3'-nucleotidase, mitochondrial)
- ZER1 (zyg-11 related cell cycle regulator)
- KRT8P12 (keratin 8 pseudogene 12)
- CCNP (cyclin P)
- HLA-DPA1 (major histocompatibility complex, class II, DP alpha 1)
- RBM19 (RNA binding motif protein 19)
- SLC37A1 (solute carrier family 37 member 1)

Decreased expression (99):
- ABHD18 (abhydrolase domain containing 18)
- ABHD8 (abhydrolase domain containing 8)
- ACAD10 (acyl-CoA dehydrogenase family member 10)
- ANKZF1 (ankyrin repeat and zinc finger peptidyl tRNA hydrolase 1)
- ANOS1 (anosmin 1)
- ATF7IP2 (activating transcription factor 7 interacting protein 2)
- AUH (AU RNA binding methylglutaconyl-CoA hydratase)
- BCKDHA (branched chain keto acid dehydrogenase E1 subunit alpha)
- BPGM (bisphosphoglycerate mutase)
- BTF3P12 (basic transcription factor 3 pseudogene 12)
- C1orf115 (chromosome 1 open reading frame 115)
- C1QTNF1 (C1q and TNF related 1)
- CCDC25 (coiled-coil domain containing 25)
- CDH3 (cadherin 3)
- CEMIP2 (cell migration inducing hyaluronidase 2)
- CHKB (choline kinase beta)
- CRYBB2P1 (crystallin beta B2 pseudogene 1)
- CYP27B1 (cytochrome P450 family 27 subfamily B member 1)
- DET1 (DET1 partner of COP1 E3 ubiquitin ligase)
- EDC3 (enhancer of mRNA decapping 3)
- EHD3 (EH domain containing 3)
- ELOVL4 (ELOVL fatty acid elongase 4)
- EN2 (engrailed homeobox 2)
- EPHA4 (EPH receptor A4)
- EVL (Enah/Vasp-like)
- FA2H (fatty acid 2-hydroxylase)
- FER (FER tyrosine kinase)
- FLCN (folliculin)
- FOXK2 (forkhead box K2)
- FUZ (fuzzy planar cell polarity protein)
- GNG4 (G protein subunit gamma 4)
- H1-3 (H1.3 linker histone, cluster member)
- H2BC11 (H2B clustered histone 11)
- H3C2 (H3 clustered histone 2)
- HOXA2 (homeobox A2)
- HOXC4 (homeobox C4)
- IRF6 (interferon regulatory factor 6)
- ITPKC (inositol-trisphosphate 3-kinase C)
- LNPEP (leucyl and cystinyl aminopeptidase)
- LRFN3 (leucine rich repeat and fibronectin type III domain containing 3)
- LYPLA2P1 (LYPLA2 pseudogene 1)
- MAGEF1 (MAGE family member F1)
- MAST3 (microtubule associated serine/threonine kinase 3)
- MICAL1 (microtubule associated monooxygenase, calponin and LIM domain containing 1)
- MRPL41 (mitochondrial ribosomal protein L41)
- MRPS18C (mitochondrial ribosomal protein S18C)
- MYO19 (myosin XIX)
- NECTIN2 (nectin cell adhesion molecule 2)
- NFS1 (NFS1 cysteine desulfurase)
- NMNAT2 (nicotinamide nucleotide adenylyltransferase 2)
- NRTN (neurturin)
- NT5DC3 (5'-nucleotidase domain containing 3)
- ONECUT2 (one cut homeobox 2)
- PACS1 (phosphofurin acidic cluster sorting protein 1)
- PAQR4 (progestin and adipoQ receptor family member 4)
- PDE12 (phosphodiesterase 12)
- PIK3R2 (phosphoinositide-3-kinase regulatory subunit 2)
- PLEKHA6 (pleckstrin homology domain containing A6)
- PLPPR4 (phospholipid phosphatase related 4)
- PMM1 (phosphomannomutase 1)
- POM121 (POM121 transmembrane nucleoporin)
- PPL (periplakin)
- PRPH (peripherin)
- PRR15L (proline rich 15 like)
- PTCD2 (pentatricopeptide repeat domain 2)
- RASA2 (RAS p21 protein activator 2)
- RNF31 (ring finger protein 31)
- S100A9 (S100 calcium binding protein A9)
- SARS2 (seryl-tRNA synthetase 2, mitochondrial)
- SCN1B (sodium voltage-gated channel beta subunit 1)
- SDC3 (syndecan 3)
- SETD6 (SET domain containing 6, protein lysine methyltransferase)
- SH2D2A (SH2 domain containing 2A)
- SLC12A6 (solute carrier family 12 member 6)
- SLC1A3 (solute carrier family 1 member 3)
- SNTA1 (syntrophin alpha 1)
- SOX12 (SRY-box transcription factor 12)
- SPATA2L (spermatogenesis associated 2 like)
- STIM1 (stromal interaction molecule 1)
- TAP1 (transporter 1, ATP binding cassette subfamily B member)
- TCF7L1 (transcription factor 7 like 1)
- TIGD6 (tigger transposable element derived 6)
- TNRC6B (trinucleotide repeat containing adaptor 6B)
- TPK1 (thiamin pyrophosphokinase 1)
- TUBA3C (tubulin alpha 3c)
- UGGT2 (UDP-glucose glycoprotein glucosyltransferase 2)
- URM1 (ubiquitin related modifier 1)
- WDR19 (WD repeat domain 19)
- ZBTB44 (zinc finger and BTB domain containing 44)
- ZDHHC18 (zDHHC palmitoyltransferase 18)
- ZNF215 (zinc finger protein 215)
- ZNF230 (zinc finger protein 230)
- ZNF253 (zinc finger protein 253)
- ZNF282 (zinc finger protein 282)
- ZNF34 (zinc finger protein 34)
- ZNF358 (zinc finger protein 358)
- ZNF442 (zinc finger protein 442)
- ZNF675 (zinc finger protein 675)
- ZNF84 (zinc finger protein 84)

Set: metitepine-6312
